Silenced gene: HMGN3
Species: Homo sapiens
Database: CM4AI KOLF21J CRISPRi Gene Perturbation Atlas, Harmonizome

Up-regulated genes (267):
ABCA13, ABCB6, ABCG8, ABHD14A, ACER1, ACOD1, ACVR2A, ACVRL1, ADGRA1, ADPRH, AGRN, AICDA, ALLC, AMN, ANXA5, APOBEC1, APOBEC3H, AR, ARF1, ARHGAP20, ARHGAP29, ARHGEF1, ARMH2, ART1, ASGR2,
ASPA, AVPR1A, BCAS1, BMP8B, BTNL2, C5orf47, C8orf90, CACNA1F, CAMK2A, CARD6, CASQ1, CATSPERT, CBLIF, CCDC136, CCNA1, CD14, CD79A, CD84, CD8A, CDC14C, CDCP2, CDKL3, CEBPB, CELA1, CELA3A,
CEP44, CEP57L1, CETP, CFAP206, CH25H, CHRNB2, CIDEA, CINP, CLEC12A, CLMN, COL13A1, COXFA4L3, CPA2, CRK, CROCC2, CXCL14, CXCL9, CYP2R1, CYP4B1, CYP4Z1, DEFB107B, DEFB109B, DERPC, DMRT1, DNAJC4,
DNAJC8, DSG3, DUS3L, DYNLT1, EIF3F, ENHO, ERLN, ERN2, FAM90A24, FMR1NB, FOLR1, FOXN4, FOXR1, FUT3, GALNT5, GAPVD1, GBP2, GJA4, GJB3, GLYATL3, GPD1, GPR12, GPR21, GRP, GUCD1,
HAPSTR1, HAUS6, HEATR9, HHATL, HLA-G, HMGB4, HNF1A, HNRNPL, HRH1, HSD17B13, HTD2, IGFBP4, IGFBP7, IL17REL, IL1A, IL36R, IQGAP1, ITGAM, ITGBL1, ITPR3, KCNE2, KIF19, KIF26B, KLHDC1, KLHL42,
KRT23, L3MBTL3, LCN9, LEP, LGALS9, LMBRD2, LOC124901449, LY6S, MAGEC3, MAGIX, MBOAT4, MDFIC2, MDH2, MED20, MEI4, MPPED1, MRPL58, MS4A7, MTHFR, MYOM3, MYOT, NAT16, NELFE, NHERF2, NHLH1,
NHLRC1, NHSL2, NLGN3, NLRP3, NLRP7, NOP53, NPIPB15, NR4A3, NT5C1B, NTMT2, NXPH3, OAZ3, OGFOD2, OLIG1, OOSP1, OR2A1, OVCH1, P2RX6, P2RY11, PCDH15, PCDHGA7, PDF, PDK4, PKN3, PLA1A,
PLA2G4F, PMEL, PMF1, PNLIPRP3, PNMA5, PNPLA1, PRTN3, PSD2, PTCH2, RAD18, RAG2, RBM44, RGS10, RGS8, RHD, RNASE4, ROM1, RORC, RSPH10B, RSRP1, SAG, SBSN, SCAP, SCRT1, SELPLG,
SERPINB2, SFTA2, SGCE, SHOX, SLA, SLC22A11, SLC22A16, SLC23A3, SLC25A53, SLC5A7, SLC6A3, SLITRK1, SMIM45, SMPD3, SNRPA, SOWAHB, SPAG6, SPATA4, SPEM1, SPINT3, SPOCK2, SRPX2, STEAP4, STMP1, TBPL2,
TEX55, TFG, TGFB3, TGM4, TLR1, TM4SF1, TMEM117, TMEM123, TMEM212, TMEM270, TMEM72, TMPRSS12, TMX3, TNRC18, TOMM40, TRAF3IP3, TRIM10, TRIM55, TRIM61, TRIP4, TRPM8, TSGA13, TTC9B, TXLNG, UBE2L5,
UBE2NL, UTS2R, WDR33, WNT2, WNT9B, YJU2B, ZAN, ZAP70, ZBP1, ZNF182, ZNF232, ZNF302, ZNF467, ZNF534, ZNF556, ZNF705D, ZNF81
